Montelukast Counteracts Virus-Induced Multiplication GSE68673 1
Homo sapiens, Enrichr library RNAseq Automatic GEO Signatures Human

Study: GSE68673
Set type: genes differentially expressed between conditions of a GEO RNA-seq study

Up-regulated or higher (250):
SLC39A2, PKHD1L1, EFCAB8, IFIH1, GYS2, CCDC73, TEKT1, ADAM30, IKZF1, MPPED2, SLC25A20P1, PKMP3, CH25H, RP11-172C16.4, CXCL9, PPP3R2, AC011816.1, IFIT3, NAALAD2, ZSWIM5P3, LRRC10, FAM177B, TBC1D26, RSAD2, NT5C3A,
BEND4, KCNH7, CFHR4, TDRD7, CD80, IFITM1, AC002519.6, NXPE1, IL22RA2, WWP1P1, DNAH12, TGM6, OR52B4, CMYA5, IFNA22P, GUSBP5, CMPK2, SAMD9, CFHR2, DCLK3, CCT5P1, PPBPP2, OAS2, ZNF560, CTC-308K20.3,
OR52B3P, RP11-758I14.3, KRT8P28, IFNA5, OTOR, SP110, RP5-967N21.2, MYO1G, IFIT1, AP001331.1, ACNATP, RP11-65B23.3, STAT2, RP11-642E20.3, OR52U1P, SLC6A4, LMOD2, RXFP1, HLA-DPA1, STPG4, DLGAP1, OASL, TMEM255A, CCL11, MSH4,
IFNL2, SLC12A1, RPL5P33, IFIT1B, ZKSCAN8P2, IFIT2, OAS1, ADAD1, TNFAIP3, LCT, RP3-468K18.7, RPL7P35, LPA, PLSCR2, LRTM3, GBP1, CFHR5, ISG20, MYH15, IMPA1P1, XIRP1, SLC17A6, IRF1, IFNB1, OR52N5,
HTR4, METTL15P1, IFIT5, TTC21A, GDF7, TBR1, ACTC1, OPN5, LRRC53, FBXO39, RNF183, IMMP1LP2, TRIM38, PRSS12, LIX1, IFI44L, TRIM21, SAMD9L, IFNA6, BEST3, G6PC2, AMY2A, ERICH3, CCL7, RP11-434I12.5,
SLC25A5P8, LRRIQ4, HERC5, RP11-629B11.4, CTXND1, LGR5, PARP9, APOL6, CFAP43, ADAMTS20, FMR1NB, RPE65, HNRNPA1P24, HDX, ZC3HAV1, ASB17, NEB, TNFSF10, FRZB, SLC26A3, VN1R67P, ARHGAP6, RIGI, SLC16A12, ALLC,
SEMG2, TRIM69, CTSL3P, ABI3BP, IFI16, IFNL1, RCC2P7, CDO1, OR4F3, FAP, ADGRF2P, TRGC1, VN2R3P, MUCL3, ADAM21P1, HLA-DQA2, ACSM1, SPATA16, RP11-79P5.10, IL17A, PTGER3, LAMB4, SP100, GRAMD2A, CTD-2552B11.3,
SERP2, KRT28, PCARE, ITGA1, KRT76, KIF4B, MGAT4D, RAB3C, OR5AU1, RAD1P2, CCDC181, TG, MYOC, CAMK4, MX1, PPM1K, RP11-278L15.3, STOML3, LDHC, OR52P1, SDAD1P2, PSMC1P7, YTHDF2P1, AL356806.3, ACTN2,
MRC1, VWA3A, BATF2, ANKRD26P1, PARP14, DDX60L, CTD-2516K3.3, COL3A1, SLC1A2, TMC1, NME5, TRANK1, HAPLN1, NDUFB4P11, ZC3H10, TAFA4, SGIP1, HMGB1P13, HEATR9, PROKR1, GIMAP8, CD274, KLHL3, MOBP, RP4-641G12.3,
GBP4, CYP2C8, STON1-GTF2A1L, KCNB1, ZNFX1, RPL12P30, DTX3L, DDX60, RAB44, CMC1, RPSAP42, PLSCR1, SIM1, NXPE4, RP11-849F2.7, IFI44, BTK, AMPD1, EEF1GP4, CCT4P1, GCG, CLEC4D, IFIT6P, CPHL1P, PGA4

Down-regulated or lower (250):
AARS1, ABCC2, ABCC3, ABCF2, ABHD2, ABTB3, AC013264.1, ACACA, ACIN1, ACLY, ACOX1, ACTN1, ACTN4, AFDN, AHNAK, AHNAK2, AKAP1, AKAP13, AKAP9, ALAS1, ALDH18A1, ANLN, AP2B1, APP, ARFGEF2,
ATP2A2, ATP2B1, ATRN, BAMBI, BAZ1B, BOD1L1, BUB1B, C3, C5, CAP1, CCAR2, CCNF, CCNL2, CD109, CDC42BPB, CDK5RAP2, CELF1, CENPE, CENPF, CH507-42P11.8, CHD4, CIT, CKAP5, CLSTN1, CLTC,
CNNM1, CNOT1, CNTN1, COG4, COL4A5, COPA, COPB1, CPD, CPS1, CPT1A, CRTAP, CSE1L, CTNNA1, CTNNB1, CYFIP1, DDB1, DDX24, DDX5, DHCR24, DHX9, DNMT1, DPYSL2, DSG2, DYNC1H1, DYNC1LI2,
EFTUD2, EGFR, EIF3A, EIF3C, EIF4G1, ELP1, EPRS1, ERMP1, ESYT1, EXT2, FADS1, FAT1, FBN2, FBXO21, FLNA, FLNB, FN1, FRAS1, FTSJ3, GANAB, GARS1, GBF1, GCN1, GEMIN4, GEMIN5,
GLG1, GLUD1, GNS, GOLGB1, GTF2I, GTF3C1, HADHA, HEATR1, HEATR5A, HIP1, HKDC1, HSP90AB1, HSP90B1, HSPA4, HSPA5, HSPA8, HSPA9, HTRA1, IARS1, IGFBP3, ILF3, IQGAP1, IQGAP3, ITGA6, ITPR3,
JAK1, KDM3B, KIF20A, KIF2C, KIF4A, KPNA2, KPNB1, LAMB1, LAMB2, LAMC1, LAMC2, LARS1, LRP8, LRPPRC, LTBP1, MACF1, MAGED1, MARS1, MAVS, MCM3AP, MCM4, MCM6, MKI67, MLPH, MPDZ,
MSN, MTOR, MTR, MYBBP1A, MYH10, MYH9, MYO1B, MYO1E, MYOF, NCAPD2, NCAPD3, NLRP2, NOL6, NOLC1, NOMO1, NOMO2, NOP2, NUMA1, NUP107, NUP133, NUP188, NUP205, NUP210, OGT, OS9,
PARP1, PDCD11, PDCD6IP, PDIA3, PFAS, PFKFB3, PLK2, PLS3, POLR1A, PRC1, PRKCA, PRKDC, PRPF8, PSMD1, PTBP1, PTPRF, PVR, PYGB, RANBP2, RCC2, RHOB, RHPN2, RP11-146B14.1, RRBP1, RRM1,
RRM2, SEC61A1, SF3B1, SF3B3, SLC12A2, SLC1A5, SLC27A2, SLC2A1, SLC39A14, SLC46A1, SMARCA1, SMC1A, SMC2, SND1, SNRNP200, SPAG9, SPTAN1, SPTBN1, STIP1, STRA6, SUPT6H, SYNM, TCAF1, TFRC, TGFBI,
THBS1, TIMELESS, TLN1, TMEM87B, TNS3, TOMM70, TOP2A, TP53BP1, TPR, TPX2, TRPC4AP, TUBB, TXNDC5, UBA1, UGDH, UGGT1, USP24, UTP20, UTRN, VCAN, VCL, VCP, VIM, XPO5, ZZEF1
